Set: GSE230174 0 V 1 GLYCEROL HUMAN
Species: Homo sapiens
Database: Enrichr library RummaGEO DrugPerturbations 2025
Study: GSE230174
Set type: genes differentially expressed after treatment with a drug or compound
Resource: https://rummageo.com/

Up-regulated or higher (558):
A1CF, A2M, ABAT, ABCA1, ABCA7, ABCD3, ACADM, ACADSB, ACOX1, ACSF2, ADAM22, ADH6, AFDN, AFF3, AFF4, AGFG2, AKAP11, ALG5, AMN, ANKRD10, ANKRD13A, ANKRD46, ANKRD6, ANPEP, ANXA4,
APOA1, APOC3, APOH, ARHGAP17, ARHGAP18, ARHGAP5, ARHGEF26, ARID4A, ARL6IP5, ARPC1A, ATF7IP2, ATG2B, ATOSA, ATP11B, ATP2B4, ATP7B, ATP9A, ATRN, ATXN1, BAZ2B, BCAM, BCL6, BDH1, BICC1, BLTP1,
BMAL2, BRCC3, BRWD1, BSG, BTF3L4, BTRC, C1orf115, C1R, C2CD2, C2orf69, C2orf72, C4BPA, C4BPB, C5, CAB39, CABIN1, CACUL1, CALM3, CARHSP1, CBLN2, CCDC14, CCDC141, CCDC80, CCDC93, CCNL1,
CD46, CDC40, CDCA7L, CDH6, CDKN1C, CENPU, CEP162, CEP295, CEP350, CEP57, CERS4, CFI, CHD6, CHD9, CIAO2A, CLCN6, CLIP1, CLK4, CLOCK, CLU, CNKSR3, CNTNAP1, CNTRL, COBLL1, COL14A1,
COL27A1, CRACD, CREB3L3, CREBZF, CROT, CSNK1G1, CSPP1, CSTF3, CTAGE8, CTDSPL2, CTNND1, CTSD, CUL2, CUL5, CX3CL1, CXADR, DAPK1, DAPK2, DCUN1D1, DENND1B, DENND2C, DENND3, DMTF1, DNAH1, DNAJC13,
DOCK11, DOCK4, DPP8, DPYSL2, DSC3, DSPP, DUSP3, DYNC1LI2, DYNLL1, DZIP3, EDEM3, EGFR, EHBP1, EHHADH, EHMT1, EIF4EBP2, ELMOD2, ELOVL6, ENTPD5, EPC2, EPHX1, EPOR, ERBB3, ERCC6L2, ERGIC2,
ERO1A, ETAA1, FAM111B, FAM13B, FAM20C, FBF1, FBN1, FCGRT, FEM1B, FGD3, FKBP3, FNIP2, FRAS1, FREM1, FREM2, FRK, FRY, FSD1L, FUNDC2, FZD4, FZR1, GALNT1, GANAB, GATA4, GDA,
GDE1, GDF11, GGPS1, GIGYF1, GIT1, GLUL, GOLGB1, GPBP1, GPC3, GPRC5C, GREB1, GXYLT1, GYPB, H1-0, HABP2, HACD3, HDHD3, HECTD1, HECTD4, HELZ, HIPK2, HLTF, HNRNPUL2, HOMER2, HPN,
HYCC2, IBTK, ICAM1, IER3IP1, IGDCC3, IGDCC4, IGF2, IGF2BP1, IGSF9, IL1RAP, IL6R, INO80D, INSIG2, INTS3, IQCF1, IQGAP2, IRAG2, IRS1, ISX, ITGAV, ITIH2, JAG1, JAK1, JMJD1C, KANK1,
KCNJ9, KCTD20, KHDRBS2, KIAA0232, KIF21A, KIF5B, KLF3, KLHL28, KMT2C, KNL1, KNTC1, LAMB1, LASP1, LCORL, LGALS8, LIMA1, LPGAT1, LRIF1, LUC7L3, MAB21L4, MAF, MAML3, MAN2A1, MANBA, MAP2K6,
MAPK6, MBNL1, MCM6, MFF, MFSD8, MINDY2, MIS18A, MOB1B, MPC2, MRFAP1L1, MRTFB, MSH2, MTCL1, MTTP, MYBL1, MYCBP2, MYO5C, MYSM1, MZT1, NATD1, NBPF14, NBPF19, NBR1, NDRG1, NDUFA8,
NECAP2, NEU4, NFATC2, NFKBIZ, NFYA, NKIRAS1, NKTR, NLGN2, NOMO1, NR1H4, NRAS, NRCAM, NRN1, NRP1, NT5C2, NT5E, NUBPL, NUDT12, NUFIP2, NYNRIN, OCA2, OCLN, OFD1, ONECUT1, OPN3,
OSBPL8, OTUD7B, PAG1, PAH, PAIP1, PALS2, PATJ, PCDH7, PCF11, PDCD4, PDE1C, PDGFA, PDIK1L, PDPK1, PDZK1, PEG10, PEX13, PGAM2, PGAP1, PGM2L1, PHC3, PHF14, PHF21A, PHIP, PHKB,
PHLDB2, PHYHIPL, PI3, PIK3AP1, PIK3C2A, PIK3R3, PIKFYVE, PIP4K2A, PJA2, PLCG1, PLCXD1, PLEKHA8, PLEKHB2, PLEKHG1, PLS1, PNISR, PNN, POLR1B, PPHLN1, PPIP5K2, PPM1H, PPM1L, PPP1R12A, PPP1R9A, PPP2R5A,
PPP4R2, PRDM4, PRKCA, PRKD2, PRLR, PROM1, PRPF39, PRPF40A, PRRC2C, PRRG4, PSD3, PTAR1, PTPRK, QKI, QRICH2, RAB11FIP4, RABGAP1L, RALB, RALGPS2, RANBP2, RARRES2, RASA4, RASGRP3, RBBP6, RBM25,
RCAN1, RELN, RESF1, REV3L, RICTOR, RIMOC1, RNF128, RNF138, RNF181, ROBO2, ROCK2, RRBP1, RSF1, RTN4RL2, SAMM50, SCARA3, SCOC, SCYL2, SCYL3, SEC62, SECISBP2L, SEL1L, SEPTIN2, SERINC1, SERPINA2,
SERPINA5, SERPINF1, SERPINF2, SERPINI1, SESN3, SETX, SGK1, SH3RF2, SHLD2, SIRT5, SLC12A7, SLC16A10, SLC16A7, SLC22A23, SLC25A36, SLC30A1, SLC35D2, SLC35E2B, SLC40A1, SLCO2B1, SLF2, SLK, SLMAP, SMARCA1, SMC3,
SMCHD1, SMG1, SNAP25, SNRPN, SNX13, SNX16, SNX2, SORBS1, SORT1, SOX4, SP8, SPHK2, SPINT1, SPOPL, SREK1, SRGAP2, SRSF10, ST3GAL5, STMN1, STX4, STYX, SUCO, SULT1C4, SULT2A1, SYNE1,
SYNJ1, SYNRG, TAB3, TAOK1, TAX1BP1, TBL1XR1, TCEA3, TCEAL9, TCN2, TECPR1, TENT5A, TERF1, TF, THSD7A, TLCD4, TLE4, TLK1, TLN2, TMEM134, TMEM135, TMEM245, TMEM38B, TMEM63B, TMPRSS2, TNFAIP3,
TNKS, TNS3, TOP2B, TOPBP1, TP53INP2, TPR, TRAF6, TRAPPC13, TRIM24, TRIM26, TRIM71, TRMT1L, TRPM7, TSC1, TTC21B, TTC3, TTR, TYRO3, U2SURP, UBD, UBR3, UBR4, UFL1, UGT3A1, UHRF2,
ULK1, UNC119B, UPF2, UPF3B, USF3, USP21, USP32, USP33, USP42, USP46, USP47, UTRN, UXS1, VGLL4, VIL1, VNN2, VPS13B, VPS13C, VPS50, VTN, WASF1, WASL, WDR26, WDR33, WEE2,
WWP1, XIRP1, YPEL2, YTHDC2, ZBED6, ZBTB16, ZBTB4, ZDHHC17, ZFYVE16, ZHX1, ZMYM2, ZMYM4, ZMYND8, ZNF12, ZNF141, ZNF146, ZNF148, ZNF160, ZNF217, ZNF326, ZNF33A, ZNF33B, ZNF385A, ZNF518A, ZNF608,
ZNF618, ZNF638, ZNF644, ZNF711, ZNF793, ZNF83, ZNF84, ZNRF1

Down-regulated or lower (1230):
SYNGR2, TXLNA, TSPYL1, RANGAP1, HNRNPA0, SNUPN, GOLT1A, DBN1, GAPDH, IGF1R, RBP4, BHLHE40, PLXNB2, PSMD2, CER1, RPS3, SELENOF, PSAT1, B4GALT5, SLC38A1, CREB5, USP5, SHCBP1, CBR1, EIF3G,
GRK2, ITM2C, DENND2B, SLC16A3, RPS6, SPCS3, PARVB, TIMM44, NOLC1, SNX3, RHOBTB1, RPLP2, HGS, RIPK1, TPM4, LYPLA1, IL13RA1, SLC3A2, CHD4, TXNDC5, CPNE8, CCAR2, FARSA, IPO5, RPS9,
URB2, RAI1, SUN1, HAL, SLC25A38, KIAA1671, TEAD4, TMSB4X, RBMS2, CHUK, GNL3, ETFA, PDIA4, PAPOLA, RPS27L, CD151, NABP2, TNRC18, TPST2, SF3B3, AXIN1, FBXO45, LMO4, WDR82, CD81,
SERPINE2, RPL32, PGRMC2, AHSA1, FLAD1, LRRC8A, CCDC50, TMEM185B, RPS8, PECR, LMNB1, TM4SF1, PXDN, PEA15, CKAP4, NPPC, PLXNA1, CTNNBIP1, LYAR, DCAF15, DYNLL2, XBP1, CDK4, APBB2, RFLNB,
TTC38, SEC24B, RABGGTA, CCT4, SS18, BCL2L1, PHF2, MAP2K3, PTDSS1, SRMS, ZDHHC9, NTS, ZNF317, ZNF687, ADAMTSL2, NSUN4, ADM2, RPL7A, CTU2, SYNCRIP, PARK7, PLIN3, PRSS23, PAQR8, BAZ1B,
SDAD1, ITPR3, LGALS3BP, RCC2, ILK, SLC1A5, ANXA5, TMEM165, TWNK, MSN, ATL2, E2F3, STX3, GATAD2A, CHEK2, KRT80, YARS1, DVL1, ZNF587B, MARS1, BUB1, TUBA1B, DNAJA1, CSNK2A2, MARK2,
RFC4, RPL11, RIC8A, POLR1A, CLPTM1L, MAK16, ACTN1, EREG, DIMT1, MTHFD2, RRS1, YTHDF2, USP19, GPX2, PES1, CCNB1, TAGLN2, CCNA2, AMIGO2, ETS2, LRP12, TMEM214, YWHAZ, OSBPL10, CTDNEP1,
UGDH, R3HDM4, WIPI1, NUDT9, NUP43, TOM1, FKBP14, ANKRD1, EEF1A1, TMED10, ADGRG6, COBL, HM13, GCN1, ZCCHC24, NXPE3, GSR, UBXN1, FBLIM1, NUP153, XIRP2, RNASEH2C, NAA50, MAD2L1, CXCL8,
EIF3B, NDRG3, POLR3H, AGMAT, LSM4, CXCL12, FGFR4, TUBA1C, PEX19, XPC, LOX, SIRPA, URB1, OGFRL1, PDHX, PHB2, PROSER1, JMJD6, SEL1L3, SH2D3A, HSPD1, TCTN3, TGFB2, PHB1, ZNF592,
DNPEP, RPS7, TUBB, FGFRL1, RPL31, PDCD11, CHAC1, YWHAH, GNPDA1, IPO4, UBA2, RPS19, EIF3E, PAXIP1, SASH1, PPP2R2A, PRMT1, DAZAP2, TSLIG3A, YWHAG, SMAD3, VARS1, HNF1A, MIURF, ZNF275,
UBASH3B, GDNF, STOML2, TULP3, GMDS, P4HB, INHBE, PGAM4, DDB1, LAD1, ACADVL, KRT18, RBM12, ARF4, LOXL4, APMAP, PAICS, DDA1, CDON, PDLIM5, VDAC1, ENAH, RUVBL1, MYO19, ARHGDIA,
PSME3, ZNF747, AVL9, THBS1, ATF6B, SULT1C4, SYT12, MIMS2, FBXW9, LMAN1, SSR4, ATAD3B, USP28, DKC1, UBE2N, MMS19, EIF4G1, EPRS1, ZNF664, PTPRF, GNG10, TES, SAE1, STT3A, LMNB2,
UBALD2, SGPL1, DUSP16, CIAO1, HSPA5, CDC20, FAM120A, MMGT1, PITPNM1, H3-3B, PTPN3, NUAK2, POLR3A, CAP1, DNAJB1, SNAP29, KLF13, ADCY9, DAB2, LETM1, ZBED3, PIGC, ETV3, CENPN, SEC61A1,
VRK3, PTMA, NT5DC2, LYPD6B, PTK7, ESRRA, STEAP3, TRAP1, CCT8, TACC3, ECH1, AKAP13, FARP1, BID, SSR2, PPP2R5E, DUSP12, ADAMTS1, BOP1, POLR1D, RPL14, SACK1G, CAPN1, LLPH, AURKA,
PRPF31, NHERF2, CDCA5, PPT1, DCAF12, AZIN1, SSRP1, ATP2A2, CTSZ, WDR83OS, UAP1, JOSD1, SLC35B2, MYO1E, MAPK13, ECPAS, SMOX, SRPRB, PSMD14, PRRC2A, EFTUD2, RPS10, RBM38, ITGB5, ARHGAP23,
S100A11, JPT2, RNF167, RFLNA, GTPBP6, TCP1, LRRC59, TTLL12, PRKAR2A, ZNF544, CEBPA, UBIAD1, API5, PGK1, PALM2AKAP2, SESN2, UBE2R2, TTLL4, FAM53C, WDR13, SLC6A9, ZNF70, TPI1, RFK, SRI,
ZXDB, SH3BGRL3, TXNDC12, ITGB1, STK24, SCO1, KLHL5, DNAJC5, RAVER1, EML4, GNL3L, RELA, RPL28, VPS52, TRIO, TRIB3, LOC102724560, NME2, SSTR2, RPSA, ADISSP, SLC39A7, CANX, TRAM1, GARS1,
PLIN4, MRPL49, CDC25B, CTDSPL, RGS10, STRN4, NUDT5, CHMP1B, FSTL1, GFPT1, CSRP1, RPS12, ANGPTL8, HERPUD1, FGFR2, CMTM3, S100A9, UBE2B, SH3TC1, RPL37, TNFRSF10D, FKBP2, AKT1S1, IFRD2, TMED2,
SPECC1L, DLGAP4, BUB3, RPE, NEDD9, SLC29A3, C6orf132, SLC35A4, ATIC, MCTP1, GPRIN1, FAM8A1, CCT7, HR, TNPO2, CDK11B, DKK1, IER3, AK8, RPL7, LONP1, CMPK1, RSL1D1, YWHAE, GRK6,
SNX6, ZNF71, PSMB5, ASS1, DDX56, HNF1B, SPRED2, FAM32A, ESYT1, TMEM184B, RPL3, PGAM5, RRP1B, EXTL3, SIPA1L2, SPAM1, ITPRIPL1, HID1, HSPA9, CCT3, CDR2, GLMP, ADARB1, PCDH9, VWCE,
BZW1, CASP4, RPL27A, SRP68, MYL11, AURKB, CMIP, LIF, TMEM9B, PMPCA, TUBB3, HJURP, MAP3K21, ARF1, TIMM17A, NRAS, PALLD, MEIOB, AHR, RPLP0, PRPF19, DENND4B, RBCK1, RPL10A, RRAD,
ARHGAP1, RABEPK, STC2, ERC1, EEF1AKMT4, RNASE1, TUFM, UBL7, GJA1, SH3BP2, SLC2A1, LAMC1, ANKLE2, THADA, CCL20, CAPN2, CREB3L2, POLE4, RRP12, NCAPH2, SFXN1, CANT1, KDELR2, ARID3B, HRNR,
DNAJB11, PSMG1, ASNS, TGM2, MICAL2, ZNF697, SCYL1, PBRM1, UQCRQ, CYFIP1, NUP88, MCAM, FAM89A, SH2D4A, MAPK1IP1L, GLYAT, SARS1, ATF4, LARS1, LYRM4, SPPL2A, PLEKHG2, PKM, TMEM237, DARS2,
AGAP1, UBTF, GPR63, EIF6, HADHB, SEC24D, CCT5, ACLY, SLC19A1, CAMKK2, GLIS3, SLU7, MORF4L2, ARHGEF1, PLXNA2, ETF1, CDK1, DYNLRB1, SF3B5, RPL19, MRPL20, SEC22C, GFUS, ARIH2, ACTR2,
CERK, PSRC1, ZCCHC8, PITRM1, EEF1D, SEH1L, SEMA3G, MCM7, NME1, UBL4A, KIF2C, TMC6, CALR, VHL, SAMD4A, KIF13B, SCD, MRPL37, ILF2, ARL4D, NOP14, MYRF, CAVIN1, UBE2J1, UGT1A1,
ARPC1B, HADHA, TNFRSF21, SLC75A1, TFB2M, SPTBN2, CARS1, CLCC1, BUB1B, ZNF3, PDXK, CCDC124, DGKZ, DEGS1, TBC1D16, MAFF, GTF2F1, OR2A25, PSG5, QSER1, SKA2, GLMN, NDE1, CSNK1E, BCAR1,
PELP1, ORM1, PROSER2, RUVBL2, SMAD5, FUT1, MRTO4, DHX37, NPPB, PWP2, PPAN-P2RY11, KIAA1549, SAPCD2, BLTP3A, SEC16A, LARP1, KPNA6, SF3B4, EIF2S3, XPO5, MUSK, TMEM147, CENPO, DNAJC22, ERGIC1,
GFM2, TBL3, GOLPH3, BRI3BP, MAP2K1, DAGLA, SF3A3, HMGN4, FDXACB1, ACSL3, SERTAD2, WDR43, FLNB, NAT9, GK, STIP1, XRN2, RPL15, ERN1, CCND1, CTDSP2, KLHL29, ISCA1, S1PR3, RAB8B,
PSKH1, ATAD3A, HNRNPC, CLNS1A, DCBLD2, SLC25A5, C11orf24, POM121C, SCARB1, PPP1R13L, SLC20A2, SLC20A1, KLHL8, MYCBP2, WDR81, CLINT1, PLAGL2, TMEM230, TNFRSF1A, UGCG, RNF26, CALY, FURIN, TCOF1, YY1AP1,
KLHL23, SSR3, NUP54, BZW2, EIF3I, YAP1, JMJD4, POGLUT2, DDX54, OTUD5, UBE2S, CLUH, TFDP1, NSUN6, PRDX2, YWHAQ, ACVR1, RNF10, KCTD15, UBA52, CLDN1, NADK2, RPL8, SERPINE1, BICD2,
USB1, RCN1, EIF1, SRPRA, NAT10, NACC1, HCFC1, EIF4EBP1, EIF3L, FBLN5, RUSC2, SLC33A1, RFT1, DDX39A, CYP1B1, AAK1, UGT2B4, KRT23, GEMIN4, SCARB2, TMEM192, PKD1, GTPBP2, FIBP, FLNA,
DHFR, PTBP1, DPH1, POLR1B, KDELR1, IMPDH1, PFAS, WIPI2, LHFPL2, MDC1, RBM47, CDC34, POTEF, PROC, SLC25A6, SETD7, SLC1A3, PDGFC, RHBDF2, SND1, ENO1, TXNRD1, UBAP2L, EP400, FASTKD4,
DYM, GMPS, YBX3, ACSL1, DHX8, MLXIPL, FANCC, UGT8, COPS7A, CYB5R4, TMEM184A, TLN1, SIAH2, BHLHA15, TSR1, SURF4, ANXA2, HAX1, MYBBP1A, ABCF1, TMT1B, PYCR1, RPS18, HSP90B1, PNO1,
SLC38A2, FAM114A2, TMBIM6, SRP72, SLC25A39, MCMBP, DESI2, IARS1, MLST8, TICRR, DEPDC1B, MAP2K7, VPS72, LTBP1, SGTA, PLCD3, SBNO2, KDSR, PPP2CB, TJP2, CHMP4C, TXNRD2, SLC35E1, SUN2, PCK2,
AGRN, SRSF1, KNSTRN, CYB5R3, SENP3, AQP3, CEP55, RCOR1, ALDH16A1, PTTG1, DDX23, RPS5, RNASE12, PSMD13, AREG, CTNNA1, EEF1G, MTHFD1L, BCR, HSPA8, ADGRL2, ABI2, RPL12, RPRD1A, NFX1,
RBM3, NCLN, PARN, DDIT4, ERBB2, SLC43A3, EPS8L3, MFAP4, NES, HNRNPK, TDG, ACTL6A, CDK2AP2, DNM2, SLC7A1, MARK3, KRI1, FBXL18, RPS14, BCAN, PRMT3, MIDEAS, AKR1A1, RPL23, FEN1,
RPUSD1, ERCC1, MFSD1, RPL18A, ASAP1, BGN, FANCD2, PRDX5, B4GALT1, CYB561A3, LAPTM4B, PKIB, EIF4A2, PDGFRB, TRMT2A, ORAI2, MYC, TNS2, INTS1, UMPS, HDGF, PTPN11, SPRED1, CYCS, EIF4A1,
CELSR1, HDAC7, PXDC1, NOP53, MTAP, PPP1CA, SINHCAF, POM121, ALDH2, STOM, COPB1, FAM222B, BFAR, APEX1, VKORC1L1, INHBB, AATF, ATG13, WARS1, KCTD10, KIF21B, MXRA7, COPG1, MICALL1, GPR157,
CDKN2B, ABCC3, SHC1, FARSB, RGS2, ISG20L2, ENC1, RAP2B, EIF3A, JAG2, RAB7A, HMGB2, RBM19, NIPSNAP1, NIBAN2, GNE, SLC17A9, PUS7, MTFP1, SSR1, SLC23A1, DHCR7, FIS1, SQOR, SMTN,
CTTN, PRDX1, SEC23B, RAD51, METTL13, TSEN15, SNRNP200, CDC42SE2, RNPS1, GNB1, SLC2A8, CCN2, RPL29, TUBB6, HYOU1, PPIF, KCNH8, CPT1A, CORO1B, EIF4B, IARS2, RPS15, RPS11, NCAPH, RAB32,
FOXM1, LGALS1, GART, SNX5, PI4KB, BBS1, UXT, PHF19, FSTL3, RAB10, LTV1, SLC17A5, RPS13, NKAIN1, VGLL3, KLHL2, CALU, KCTD14, FLII, FLOT1, PHGDH, NCR3LG1, DMAC1, APH1A, ALG3,
RPL5, TMEM39A, NOP56, HOOK2, TMEM129, INCENP, NOP2, ABL1, RNASE3, GYG1, ERC2, PGAP2, AHSG, CKS1B, EGFL7, SPATS2L, GPT2, FGB, CDC42EP4, ARMC10, CHRAC1, CORO1C, SET, MPZL2, RPS4X,
PARP1, SHMT2, FARP2, HKDC1, CYP1A1, TRMT112, MUC5AC, ASB1, NCS1, ACTN4, SLC39A4, DFFA, FAM171A1, LDHA, VMP1, WDR18, YARS2, GNPNAT1, COLGALT1, SF3A1, HNRNPF, PYGB, GSE1, AMOTL1, EPHA2,
MOCS1, SGO1, CXCL5, DDIAS, LRRC8B, RAB34, TLCD3A, SDC3, SLC35C1, TMEM41B, ATP5F1B, ARL8A, SUMO2, TEX10, E2F4, ATP11A, TPT1, GIPC1, RASGRF2, CCDC86, TIMP2, GOLPH3L, AARS1, HEATR1, EHD2,
C1orf216, AIFM2, ABR, TPX2, AMZ1, MYBL2, ATF5, HDLBP, NAV2, MDN1, AZGP1, U2AF2, ACACA, ALDH4A1, HNRNPA1, RALGDS, EPAS1, MANF, EEF1B2, KIF4A, DHX30, PLK1, CCNJL, TK1, NUP98,
CLCN4, MLLT1, SPAG1, SERPINH1, OTUB1, RHOG, IMPDH2, NADK, CD47, LSM11, PACS1, RPN1, SLC5A6, SKI, RPL6, ERH, COX7A2L, FBN2, GPS1, CA12, TPD52L2, CTDSP1, SARAF, SEC61G, MAP4,
EIF5AL1, NCF2, YIF1A, SERINC2, IER2, SLC7A5, TUBB4B, F2RL1, MYL12B, THOC6, RAPGEF5, PRPS2, CAPNS1, SKA3, ESPL1, SNU13, GNA11, ELF4, RPL4, FGA, NCAPD2, ECHS1, LETMD1, LMCD1, CCNB2,
TESC, H2AZ1, RNPEPL1, TMEM33, PPIB, PPP4C, DBR1, DIAPH3, MYL12A, SLC7A11, KDM1B, GADD45B, UCK2, ICOSLG, RPS24, NTN1, CEP85, MGAT4B, CLIC4, OLFM2, ADSL, AHCY, PYCR3, RPS16, EIF3D,
ETV4, NCK2, ADCY8, TAX1BP3, SLC22A15, PABPC1, POLR3D, SETD3, FKBP4, TOMM5, TKT, SBF1, PPARG, MAP1LC3B, ZC3HAV1L, ANXA3, GTSE1, VASP, ORM2, LRIG3, PPP1R3B, UPF1, XPOT, NUDCD3, OAZ1,
ARMC6, ELAVL1, CHCHD2, NXN, TMEM138
